CPC014 HCC515 6H-hy-70044-10.0
Homo sapiens, Enrichr library LINCS L1000 Chem Pert

Set type: genes differentially expressed after treatment with a drug or compound
Resource: https://clue.io/

Up-regulated or higher (66):
- ACAA2 (acetyl-CoA acyltransferase 2)
- ACTB (actin beta)
- ANKRD26 (ankyrin repeat domain 26)
- APMAP (adipocyte plasma membrane associated protein)
- APOF (apolipoprotein F)
- ATOSB (atos homolog B)
- ATP6V0A2 (ATPase H+ transporting V0 subunit a2)
- ATXN2L (ataxin 2 like)
- BCL7C (BAF chromatin remodeling complex subunit BCL7C)
- C2CD5 (C2 calcium dependent domain containing 5)
- CASC3 (CASC3 exon junction complex subunit)
- CBLL1 (Cbl proto-oncogene like 1)
- CCL25 (C-C motif chemokine ligand 25)
- CD163 (CD163 molecule)
- CDC14A (cell division cycle 14A)
- CDC42BPA (CDC42 binding protein kinase alpha)
- CFH (complement factor H)
- CHRDL1 (chordin like 1)
- CLCNKB (chloride voltage-gated channel Kb)
- COPS7B (COP9 signalosome subunit 7B)
- DDB1 (damage specific DNA binding protein 1)
- DNAJC6 (DnaJ heat shock protein family (Hsp40) member C6)
- DNMT1 (DNA methyltransferase 1)
- DTX2 (deltex E3 ubiquitin ligase 2)
- EI24 (EI24 autophagy associated transmembrane protein)
- FERMT2 (FERM domain containing kindlin 2)
- GNB5 (G protein subunit beta 5)
- H2BC8 (H2B clustered histone 8)
- HLA-DRA (major histocompatibility complex, class II, DR alpha)
- HUNK (hormonally up-regulated Neu-associated kinase)
- HUS1 (HUS1 checkpoint clamp component)
- IDH3G (isocitrate dehydrogenase (NAD(+)) 3 non-catalytic subunit gamma)
- ITGA2B (integrin subunit alpha 2b)
- ITGA4 (integrin subunit alpha 4)
- KCNQ2 (potassium voltage-gated channel subfamily Q member 2)
- KLHL9 (kelch like family member 9)
- LEPR (leptin receptor)
- MAB21L1 (mab-21 like 1)
- MFNG (MFNG O-fucosylpeptide 3-beta-N-acetylglucosaminyltransferase)
- NPM1 (nucleophosmin 1)
- NRXN2 (neurexin 2)
- NTRK2 (neurotrophic receptor tyrosine kinase 2)
- PATJ (PATJ crumbs cell polarity complex component)
- PKP3 (plakophilin 3)
- PNP (purine nucleoside phosphorylase)
- PPP3CB (protein phosphatase 3 catalytic subunit beta)
- PRLH (prolactin releasing hormone)
- PRNP (prion protein (Kanno blood group))
- PROM1 (prominin 1)
- PTGDR (prostaglandin D2 receptor)
- PTGES (prostaglandin E synthase)
- RTN3 (reticulon 3)
- SFRP1 (secreted frizzled related protein 1)
- SHTN1 (shootin 1)
- TAF1A (TATA-box binding protein associated factor, RNA polymerase I subunit A)
- TCF12 (transcription factor 12)
- TCF3 (transcription factor 3)
- TCP11L1 (t-complex 11 like 1)
- TRIM13 (tripartite motif containing 13)
- XPNPEP2 (X-prolyl aminopeptidase 2)
- ZNF783 (zinc finger protein 783)
- ZNF79 (zinc finger protein 79)
- ZNHIT2 (zinc finger HIT-type containing 2)
- ZNHIT6 (zinc finger HIT-type containing 6)
- ZP2 (zona pellucida glycoprotein 2)
- ZWILCH (zwilch kinetochore protein)

Down-regulated or lower (36):
- ADCY2 (adenylate cyclase 2)
- AKR1C1 (aldo-keto reductase family 1 member C1)
- AQP1 (aquaporin 1 (Colton blood group))
- ARHGAP33 (Rho GTPase activating protein 33)
- B3GALT1 (beta-1,3-galactosyltransferase 1)
- CACNB1 (calcium voltage-gated channel auxiliary subunit beta 1)
- CASKIN2 (CASK interacting protein 2)
- CASP10 (caspase 10)
- CEP97 (centrosomal protein 97)
- CLDN7 (claudin 7)
- CRISP3 (cysteine rich secretory protein 3)
- DAXX (death domain associated protein)
- DDR1 (discoidin domain receptor tyrosine kinase 1)
- DENR (density regulated re-initiation and release factor)
- DVL2 (dishevelled segment polarity protein 2)
- DYRK1B (dual specificity tyrosine phosphorylation regulated kinase 1B)
- EHD1 (EH domain containing 1)
- EIF1AX (eukaryotic translation initiation factor 1A X-linked)
- EIF5A (eukaryotic translation initiation factor 5A)
- ESRRA (estrogen related receptor alpha)
- FCMR (Fc mu receptor)
- GNPDA1 (glucosamine-6-phosphate deaminase 1)
- HBB (hemoglobin subunit beta)
- HDGFL3 (HDGF like 3)
- HGF (hepatocyte growth factor)
- IFNA2 (interferon alpha 2)
- KDELR2 (KDEL endoplasmic reticulum protein retention receptor 2)
- NOLC1 (nucleolar and coiled-body phosphoprotein 1)
- PHKB (phosphorylase kinase regulatory subunit beta)
- RPL39L (ribosomal protein L39 like)
- SH3BP5 (SH3 domain binding protein 5)
- SMNDC1 (survival motor neuron domain containing 1)
- STK25 (serine/threonine kinase 25)
- UBE2L6 (ubiquitin conjugating enzyme E2 L6)
- UBE3C (ubiquitin protein ligase E3C)
- XBP1 (X-box binding protein 1)
